AD-37-UF49_0.1uM
Homo sapiens, Harmonizome dataset NIBR DRUG-seq U2OS MoA Box Gene Expression Profiles

Dose=0.1uM, (S)-N1-(4-Methyl-5-(2-(1-methylcyclopropyl)pyridin-4-yl)thiazol-2-yl)pyrrolidine-1,2-dicarboxamide, Phosphatidylinositol 3-Kinase alpha (PI3Kalpha) Inhibitors targeting PIK3CA (Novartis, 59293686)

Link: https://pubchem.ncbi.nlm.nih.gov/compound/59293686
Set type: drug perturbation
Association: gene-drug perturbation associations by differential expression of gene following drug perturbation
Measurement: gene expression by RNA-seq

Increased expression (3):
MT1E, RPS2, RSL24D1
